Organism: Homo sapiens
Source: Harmonizome dataset Tahoe Therapeutics Tahoe 100M Perturbation Atlas
Set type: drug perturbation
Association: gene-drug perturbation associations by differential expression of gene following drug perturbation
Measurement: gene expression by RNA-seq

Increased expression (100):
FN1, EEF2, FLNA, LSAMP, SREBF2, MSI2, FNDC3B, PABPC1, PLEC, SLC39A11, NLGN1, PFKFB4, BHLHE40, CHST11, FLNB, RPS3, PPFIA1, SEPTIN9, IMMP2L, MYH9, NAV2, ANKRD11, PTTG1IP, DIP2C, LOC112694756,
RACK1, FMNL2, IGFN1, RPL23, GALNT2, TCOF1, CEP250, CNIH3, BACE2, HPCAL1, VEGFA, NONO, HNRNPA1, SFTPA2, IGF1R, CTTN, RAD51B, PRRC2B, INPP5F, ZMIZ1, IL1RAP, RPL3, NRG3, DYNC1H1, PGK1,
PRELID2, EP300, SPTBN1, SOX10, AKT3, GBE1, TNNC1, ACTN1, PMEL, FUS, RBPJ, CSDE1, PTMA, LINGO2, DDX17, SPARC, SERPINE2, HUWE1, RERE, HGS, NDRG1, TCF20, NFE2L1, DENND1A, FHIT,
KAZN, AGAP1, CTBP2, RPL35A, UBE2E2, AKAP12, TNIP1, SRRM2, RPS10, CD109, ITPR1, COPA, IGFBP3, MKI67, LRMDA, CALR, ATP1A4, TMEM51, ANGPTL4, TBL1XR1, RAD23B, DLGAP1, PTPRF, LEF1, CADM1

Decreased expression (100):
- FMN1 (formin 1)
- TENM1 (teneurin transmembrane protein 1)
- CCND1 (cyclin D1)
- ANKRD1 (ankyrin repeat domain 1)
- ABL2 (ABL proto-oncogene 2, non-receptor tyrosine kinase)
- ALCAM (activated leukocyte cell adhesion molecule)
- FRMD5 (FERM domain containing 5)
- TP63 (tumor protein p63)
- HSP90AA1 (heat shock protein 90 alpha family class A member 1)
- TAX1BP1 (Tax1 binding protein 1)
- ERBIN (erbb2 interacting protein)
- NPM1 (nucleophosmin 1)
- RPS2 (ribosomal protein S2)
- TFPI2 (tissue factor pathway inhibitor 2)
- SQSTM1 (sequestosome 1)
- TXNRD1 (thioredoxin reductase 1)
- GOLGB1 (golgin B1)
- STAT1 (signal transducer and activator of transcription 1)
- CD44 (CD44 molecule (IN blood group))
- LRRTM4 (leucine rich repeat transmembrane neuronal 4)
- MT2A (metallothionein 2A)
- RHOBTB3 (Rho related BTB domain containing 3)
- PNRC1 (proline rich nuclear receptor coactivator 1)
- EMP1 (epithelial membrane protein 1)
- BPTF (bromodomain PHD finger transcription factor)
- FBXL17 (F-box and leucine rich repeat protein 17)
- UBC (ubiquitin C)
- ZSWIM6 (zinc finger SWIM-type containing 6)
- CENPF (centromere protein F)
- TUSC3 (tumor suppressor candidate 3)
- ERC2 (ELKS/RAB6-interacting/CAST family member 2)
- PCNX4 (pecanex 4)
- RASAL2 (RAS protein activator like 2)
- ETS1 (ETS proto-oncogene 1, transcription factor)
- FBXO32 (F-box protein 32)
- TMF1 (TATA element modulatory factor 1)
- ASH1L (ASH1 like histone lysine methyltransferase)
- MAP4 (microtubule associated protein 4)
- SMURF2 (SMAD specific E3 ubiquitin protein ligase 2)
- PARP14 (poly(ADP-ribose) polymerase family member 14)
- ITGA2 (integrin subunit alpha 2)
- MYO9A (myosin IXA)
- FAM3C (FAM3 metabolism regulating signaling molecule C)
- RUNX1 (RUNX family transcription factor 1)
- PITPNC1 (phosphatidylinositol transfer protein cytoplasmic 1)
- KTN1 (kinectin 1)
- MAPK8 (mitogen-activated protein kinase 8)
- TOP2A (DNA topoisomerase II alpha)
- ASPM (assembly factor for spindle microtubules)
- ASCC3 (activating signal cointegrator 1 complex subunit 3)
- NRIP1 (nuclear receptor interacting protein 1)
- TPX2 (TPX2 microtubule nucleation factor)
- EIF4G3 (eukaryotic translation initiation factor 4 gamma 3)
- ARID5B (AT-rich interaction domain 5B)
- ACTR2 (actin related protein 2)
- DSTN (destrin, actin depolymerizing factor)
- SOS1 (SOS Ras/Rac guanine nucleotide exchange factor 1)
- ASAP1 (ArfGAP with SH3 domain, ankyrin repeat and PH domain 1)
- DUSP6 (dual specificity phosphatase 6)
- RPLP1 (ribosomal protein lateral stalk subunit P1)
- BOD1L1 (biorientation of chromosomes in cell division 1 like 1)
- TPST1 (tyrosylprotein sulfotransferase 1)
- KPNA4 (karyopherin subunit alpha 4)
- IFIT3 (interferon induced protein with tetratricopeptide repeats 3)
- EXT1 (exostosin glycosyltransferase 1)
- GSPT1 (G1 to S phase transition 1)
- MBNL1 (muscleblind like splicing regulator 1)
- AKAP9 (A-kinase anchoring protein 9)
- TASOR2 (transcription activation suppressor family member 2)
- CTNNA1 (catenin alpha 1)
- NEK1 (NIMA related kinase 1)
- BLZF1 (basic leucine zipper nuclear factor 1)
- PHACTR4 (phosphatase and actin regulator 4)
- U2SURP (U2 snRNP associated SURP domain containing)
- FER (FER tyrosine kinase)
- EXOC6B (exocyst complex component 6B)
- AGO3 (argonaute RISC catalytic component 3)
- WWTR1 (WW domain containing transcription regulator 1)
- PCBP2 (poly(rC) binding protein 2)
- USP47 (ubiquitin specific peptidase 47)
- BRAF (B-Raf proto-oncogene, serine/threonine kinase)
- CEP128 (centrosomal protein 128)
- DPYD (dihydropyrimidine dehydrogenase)
- ANKIB1 (ankyrin repeat and IBR domain containing 1)
- SECISBP2L (SECIS binding protein 2 like)
- RPL4 (ribosomal protein L4)
- NT5C2 (5'-nucleotidase, cytosolic II)
- PAPOLA (poly(A) polymerase alpha)
- PPP2R3A (protein phosphatase 2 regulatory subunit B''alpha)
- USP53 (ubiquitin specific peptidase 53)
- BICD1 (BICD cargo adaptor 1)
- PBX3 (PBX homeobox 3)
- GPATCH8 (G-patch domain containing 8)
- SLC38A1 (solute carrier family 38 member 1)
- HP1BP3 (heterochromatin protein 1 binding protein 3)
- SNX24 (sorting nexin 24)
- UGGT2 (UDP-glucose glycoprotein glucosyltransferase 2)
- CRIM1 (cysteine rich transmembrane BMP regulator 1)
- RB1 (RB transcriptional corepressor 1)
- ZNF638 (zinc finger protein 638)

Set: Ferulic acid_SK-MEL-2
Ferulic acid perturbation in SK-MEL-2 cell line (Tahoe Therapeutics)
